# GSE101546_2_v_1_setdb1_mouse

Organism: Mus musculus (genes given as human orthologs)
Source: Harmonizome dataset RummaGEO Gene Perturbation Signatures
Set type: gene perturbation
Association: gene-gene perturbation associations by differential expression of genes across RNA-seq samples from NCBI GEO
Measurement: gene expression by RNA-seq

rnaseq th2 wt lymphocytes number culture days 6 strain c57bl/6 setdb1+/+ spleen cd4+ cells vs rnaseq naives setdb1 ko lymphocytes number culture days 0 strain c57bl/6 / spleen cd4+ cells (RummaGEO, )

Increased expression (445):
ABCA7, ABCC4, ABCC5, ABCG1, ABHD2, ABLIM1, ACIN1, ACP5, ACSS1, ACTN1, ADAMTS10, ADAMTS14, ADAMTSL4-AS2, ADAR, ADCY6, ADCY7, ADD1, ADD3, ADGRA2, ADGRE5, ADGRG5, ADGRL1, ADRB2, AFF3, AGO1,
AKAP13, AKAP8, ALS2CL, AMPD1, ANKHD1, ANKMY1, ANKRA2, ANKRD10, ANKRD12, ANKRD44, AP5Z1, APP, AQR, ARAP2, ARB2A, ARHGAP29, ARHGEF1, ARHGEF18, ARID4B, ARL5C, ARRB2, ATAD2B, ATF7IP, ATP11C, ATP1B1,
ATP1B3, ATP2A3, ATP6V0A2, ATP8A1, ATRN, ATXN7, B4GALNT1, BDP1, BIRC6, BRF1, BRWD1, BTBD7, BTC, C1GALT1, C2CD3, CAMKK2, CAMSAP2, CARD14, CARMIL2, CCDC88C, CCND2, CCNL1, CD2AP, CD7, CD96,
CDADC1, CDH13, CEP164, CEP350, CEP68, CEP97, CHD6, CHD8, CLOCK, CNTF, CNTN2, CORIN, CPAP, CPM, CRLF3, CTCF, CTSW, CYB561D1, CYP39A1, CYRIA, DCTN1, DDX46, DDX5, DEMA1, DENND1C,
DGKA, DGKD, DGKQ, DGKZ, DHX33, DHX37, DICER1, DIDO1, DIPK1A, DMXL1, DNAH8, DNAJC13, DOCK11, DOCK2, DTX3L, DYNC1H1, DYRK2, EHD3, ELK4, ENC1, ENPP4, EPB41, EPC1, ERBIN, ESYT2,
ETNK1, ETS2, EVL, EXT1, FAAH, FAM13B, FAM240A, FAM78A, FEM1A, FLNA, FLT3LG, FOXN3, FOXP1, FOXP3, FRYL, FSIP1, FYN, G0S2, GALNT10, GALNT7, GOLM1, GON4L, GPD1L, GRAMD1A, GRAMD2B,
GRID1, GSAP, GTF2I, GTF3C2, HECA, HELZ2, HERC1, HERC2, HIVEP2, HOXA7, HSD11B1, HSPA12A, ICE1, IFITM10, IGF2BP1, IKBKB, IKBKE, IKZF1, IL17RA, IL18R1, INO80, INPP4B, INPP5F, IPCEF1, IQANK1,
IQGAP1, ITGA6, JAK1, KBTBD11, KCNIP3, KCNMB4, KCTD20, KDM6A, KDM7A, KIAA0040, KIF1B, KMT5B, KRABD3, LATS2, LAX1, LDLRAD4, LFNG, LGALS9, LIPA, LOC124904660, LRIG1, LRRC23, LTN1, LY6E, MACF1,
MADD, MAPK14, MAT2A, MCCC1, MCOLN1, MCTP2, MDM4, MDN1, MED1, METAP1D, METTL16, MGA, MGAT5, MICALL1, MLLT6, MORC2, MSL1, MSN, MTURN, MYBBP1A, MYCBP2, MYH9, MYLIP, MYO9A, NAA30,
NEDD9, NFYA, NIN, NIPBL, NLRC5, NR2E3, NSD1, NSUN3, NUP153, NUP210L, NXF1, NXNL1, ORAI2, PAG1, PALM2AKAP2, PALM3, PARM1, PBRM1, PCF11, PDCD11, PDCD4, PDE3B, PDLIM4, PDLIM5, PDZD8,
PELI1, PGPEP1L, PHF20L1, PHF3, PIAS1, PIK3R5, PKD1, PLCB2, PLCL2, PLCXD2, PLEC, PLEKHA1, PNPLA7, POLR1A, PPIG, PPIP5K2, PPM1H, PPP1R10, PPP1R13B, PPP1R16B, PPP4R3A, PPP6R1, PREX1, PRKCQ, PRKD3,
PRPF39, PRR14L, PSME3, PTEN, PTGDR2, PUS7L, PYROXD2, QPCT, RAB11FIP4, RAB21, RALGAPA1, RALGAPB, RAPGEF6, RASA1, RASA3, RASGRP2, RASSF2, RBM26, RBMS1, RC3H1, RC3H2, RDH5, RESF1, REV3L, RFLNB,
RFX3, RGL2, RGS14, RIC8B, RIPOR2, RNF32, SACS, SAP18, SBF1, SBK1, SCML4, SECISBP2L, SELE, SELL, SEMA3D, SENP7, SESN3, SFPQ, SGK3, SH3BP5, SHC2, SIN3A, SKIL, SLC12A6, SLC12A7,
SLC16A5, SLC20A1, SLC35A5, SLC44A2, SLC5A2, SLCO3A1, SMARCA2, SMCR8, SMG1, SNAPC4, SNX27, SON, SORL1, SP100, SPACA1, SPG11, SRPK2, SRSF5, SRSF6, SSBP3, ST6GALNAC3, ST8SIA6, STK10, STK24, STK38,
STK4, SUN2, SUSD2, SUSD6, SVIL, SYNE1, SYTL2, TACC1, TADA2B, TAF4B, TAFAZZIN, TAGAP, TAGLN, TAOK1, TASOR, TASOR2, TBC1D10C, TBC1D30, TBC1D4, TCF12, TCOF1, TCP11L2, TDRD9, TFAP2C, TGFBR2,
TIGAR, TINCR, TLE4, TLK1, TLN1, TLR7, TMC6, TMEM131L, TMEM260, TMEM265, TMEM71, TMEM87B, TNFRSF14, TNRC6A, TNRC6C, TP53, TRAF3, TRAK2, TRIB2, TRIM25, TRIM56, TRPM7, TTC13, TTC7A, TTLL4,
TUBGCP6, TUG1, TXK, TXNIP, UBASH3A, UBE2H, UBR1, UGCG, URB1, USP24, USP7, UTP20, UTRN, UVSSA, VCPIP1, VIPR1, VPS13A, VPS13B, VPS13C, VPS13D, VPS54, VWA3B, WDR41, WDR44, WDR7,
WDR82, WNT5B, YWHAZ, ZBED4, ZBTB37, ZCCHC2, ZDHHC15, ZDHHC17, ZDHHC20, ZFYVE26, ZHX3, ZNF236, ZNF280D, ZNF646, ZNF652, ZNF831, ZNFX1, ZSCAN29, ZUP1, ZZEF1

Decreased expression (1218):
IL2RA, CANX, MCUB, PLEKHB2, RNF125, TNFRSF18, NEDD4, ADORA2B, TEC, CDK6, LSR, TRIB3, COL18A1, SERF1B, QARS1, FRMD4B, SLC66A2, PPP2R3A, CTLA4, KXD1, C12orf75, ECT2, STX11, CYSLTR1, SMO,
IL33R, MRPL53, AGPAT5, CD24, RPS3, ARLN, C9orf152, PLK2, IL24, MAP3K4, SPINK2, RNF126, AFG3L2, CCNI, TPST1, PLK1, SEC22B, IMMT, CSTB, RMP24, CCNA2, AQP9, SINHCAF, CDC26, ITGA3,
RAB9A, RPL23, TSPAN4, MID1IP1, DHDH, ING2, PHLDB1, IDH3B, NCS1, KLHDC2, ATF6, YAF2, KREMEN2, DCPS, CDKN1B, KNSTRN, ACBD7, NDRG1, PTPN3, RPL18, TCP1, CD81, PSTPIP1, PMVK, CDC25B,
MYO1F, ZNF385A, COX4I1, SEMA6B, PTER, PLCXD1, RPN2, RPS27A, KIF1C, HILPDA, RNF19B, EXOSC8, TNFSF14, SOD1, SSR2, ME2, H1-0, ZNF25, CASTOR1, DNAJB1, ECM1, PAPSS2, MFSD2A, PLXNB2, SOCS2,
ADARB1, SYTL3, IL5, PICALM, TCF25, NUCB2, PALS1, NAXE, GLUD1, GPRIN3, TMF1, TMEM263, RACGAP1, EPM2A, TMEM237, ALKBH5, RPL10A, ETFB, PRKCSH, SLC25A4, REEP3, RNF181, SDF4, KIF18B, CDC42BPB,
SLC39A6, TMBIM1, EPAS1, RPL34, TMEM97, GUCA1A, ABCG2, TSPAN5, ST8SIA4, KPNA2, SLC2A8, H1-5, IL4, BATF3, PBX4, BATF, S100A13, CKS2, FBXW11, SLC25A36, STT3B, TMEM37, HEMK1, PRR11, BABAM2,
PDZK1IP1, PMAIP1, RABGAP1L, VCF2, NFIL3, HIF1A, ACBD6, PSAT1, TAGLN2, GSTK1, ARHGEF10, UBE2V1, SCO1, PDE4B, FHL3, ADAM8, FBXO2, UGP2, SPG21, CD44, HLX, NDFIP1, FIS1, ENTPD1, LIF,
MARCKS, RPL9, NOAZFP, RPL18A, NANS, XPNPEP1, GOLT1B, H2AC25, SRP72, HSPA5, RPL36AL, HLA-DOA, PLXND1, NELFE, SNX9, RRM1, ANXA7, RPS18, RIPK2, RDH10, ETV6, GPLD1, CAPSL, NAPA, ANXA4,
CIAO2B, MAP3K8, SLC39A8, CENPA, EPCAM, AK2, RPL35A, SDC4, CCR8, BMPR1A, RGCC, PPME1, TXNL1, FOSL2, TMEM256, GPSM2, DLGAP5, BORCS6, SPAG5, GPNMB, SMTNL2, CCN4, ANXA2, INPP5A, TRIP13,
ATG16L2, FAM234A, CKAP2, RPL13A, CLPB, PIWIL2, JARID2, RPL17, C9orf72, RPL4, SURF4, GABARAPL1, CDCA5, PPIC, LGALS3, SHMT2, MELK, FNDC3A, ITM2C, SNX5, PARPBP, EID1, TANC2, SV2C, RBM3,
RABGGTB, CYP11A1, ARFGAP3, PFDN1, RPL11, MPP2, EIF3H, NRP2, RPL3, LRRC59, NUCB1, RPS5, PLRG1, COL15A1, TET2, KLK8, COPS2, KDM4B, RYK, HIP1, POLK, PROCR, SLC17A6, SOCS1, PLEKHA2,
TMEM214, BCL2L2, SFR1, VARS1, H3C13, RPL8, EHMT2, CRLF2, ITGAV, F2RL2, GZMB, CCNE2, MTNR1B, PPP2CB, GSN, CCNB1, CD2, ENAH, MRPL52, ARPC2, PTH, TRIP10, RPLP1, RPS9, BHLHE41,
LAMC1, MRPL30, RPSA, SDF2L1, DDB1, NUF2, APAF1, LAG3, NSMCE1, FABP5, HSD17B10, CD83, MIF, TTC9C, ZNF516, STX12, ADIPOR1, MAF, KRT19, MKI67, LGALS7, RPL32, ARPC1B, PLIN3, SFT2D2,
PTPMT1, GZF1, ADAMTSL3, DNAJB4, KDELR1, CASP6, MRPL35, DCTN2, EHD4, RRBP1, STC2, ATP2B4, SYNE3, PRDX2, MALSU1, SERHL2, NOP53, CHD7, RPL35, MAGED1, MEI4, ABCB6, H2AC4, ARMCX1, ALDH2,
GPHN, EMILIN2, RNF130, SLAMF1, ABHD17B, MEX3D, RPL15, PDK3, PTPRJ, GMPPA, CTH, CYP19A1, ARIH2, DGAT1, ZDHHC23, RPS6KA5, S100A1, CSRP2, HK1, MANBAL, CDC20, MORF4L2, TBC1D31, NUPR1, SLC30A9,
SLC4A7, SQLE, LRP10, GTSE1, CCNB2, PLP2, BHLHE40, PLEKHH3, CCR4, PRRG4, AIMP2, LMNB1, C1QTNF12, SF3B5, LSS, DPY19L3, OST4, SMYD3, CDKN3, GNG2, TENT5C, TRIM16, MASTL, GHITM, SH2B1,
USP39, RPS8, IER5L, BTBD8, ZNF821, MXI1, NTMT1, RPS2, GKAP1, COX7A2L, TGM2, NUDT21, EGLN1, BNIP3L, LAMP2, ZFP91, TM6SF1, FDPS, PLA2G12A, GIPR, SLC7A5, ENDOU, GRHPR, RIPK4, PTGFRN,
ASAH1, MND1, ABI2, PGAM1, TNP2, RPLP2, NAGA, PTGER2, VEGFA, DSTN, SHCBP1, FKBP11, ARFGEF3, CWC15, SNRNP25, PGK1, PFKL, SEMA4F, SIN3B, RFC3, TACC3, UNC93B1, ARL6IP5, CTNNA1, CASS4,
FAM114A1, COX7C, TRAPPC6A, CYFIP1, LTB4R, CCDC40, MILR1, TSPAN31, DDX49, ODC1, GALR3, DOCK5, CKB, OXLD1, TBL2, GLS2, CARHSP1, GLRX, YIF1B, SIVA1, FEZ2, STRIP1, SEC24D, ASS1, CCDC117,
GAS2, BNIP3, HJURP, PPP3CC, ABHD14A, RALB, SCCPDH, FAM107B, PSMD8, PGLS, MAFG, LONP1, IL13, ESPN, CCNG2, SCPEP1, GINS2, PFKM, KDELR3, MACO1, TCAF2, PHLDA3, DHRS1, PLXNC1, GSS,
MBOAT2, TOP2A, UNC119, RHOQ, IRF8, RCOR2, AMZ2, EPCIP, GORASP2, CDKN1A, POLD4, MSTO1, SEH1L, TGFB3, STRAP, CENPP, CUL7, TJP3, IL6, CCNF, FDFT1, FZR1, NT5DC2, CRYZ, SUB1,
CDCA8, GPT2, BAG2, IMPA2, DUSP4, KIF3A, GAB2, MGLL, LGALSL, PIGQ, PAXBP1, SKA3, ASPM, CPD, RNH1, DNPEP, ADM, RPS21, IPO7, AAAS, GCAT, LMLN, HEXIM2, SLC16A3, FHIT,
CLCN5, SWAP70, CDC50A, RNF19A, NUSAP1, GLIPR2, RAB34, SYCE2, SSR1, IL10, ADAMTSL4, ZWILCH, DHRS3, RPS14, HSPB1, RPL10, HMMR, H2AC19, PREP, KCMF1, SND1, FBXO30, SMYD2, NUDT4, CKAP2L,
EIF4E2, CLPX, CYB5A, FOCAD, RPS15, LRRC32, MLKL, APBA3, UBE2C, WWP1, PABPC4, DIPK2A, EEF1G, SERP1, PGM1, CEP76, HBS1L, AUH, CREM, PRXL2C, NEMP1, HSD17B7, SOWAHC, CLIP2, BSPRY,
MRE11, RNF13, TNFRSF4, SLC3A2, RPL19, MCM10, EPHA2, PTPRS, CDCA2, C3orf18, LPXN, DACH2, RPS10, FAU, C9orf85, LITAF, ATG9B, TKT, NMT1, MRPL48, EML1, NEK2, AVPI1, RNF11, SEPTIN8,
ECH1, GLA, KDELR2, SLC19A2, SUPT4H1, BTF3, COPG1, CAPNS1, RNF7, STK39, ARHGAP18, GNAZ, NRN1, RAD54B, DDIAS, SEC61A1, PIK3CG, JMJD6, SLC37A4, ANKRD37, ATXN1, LANCL1, MTHFD1L, RPLP0, RACK1,
NCAPH, PSRC1, AP3S1, H1-2, PALS2, BEND5, ERLIN1, TEX15, PORCN, EEF1A1, CLYBL, CENPH, GMNN, MRPL54, YBX3, CEP85L, EXOC7, AOPEP, RBPJ, NUDT2, RAPGEF5, CDH17, CLK3, MRPL14, TAF1D,
APRT, CHM, SEPTIN2, GPX8, CENPE, RPS17, TMEM11, DUSP16, SNX18, GZMA, TOMM20, MAPKAPK2, THAP12, PFKP, ARF6, MYO1C, KCNK5, MARCHF10, HK2, ADGRE1, ATP5F1D, AK4, ITGA7, SOAT2, PKM,
TOM1L2, CCT2, PIP5K1B, MAP3K20, PRELID1, H2AX, UQCRFS1, RPL27A, PRC1, EIF4EBP1, RPL41, SYMPK, VDAC1, SLC39A4, H2AC20, CYSTM1, RNPEP, PDCD1LG2, ST3GAL1, ASB2, EXOC2, VAPB, RPL13, ADSS1, HIGD1A,
SOAT1, STT3A, PC, RAB19, ICOS, SPIN4, GCK, IL1R2, DEPDC1, MYL4, IMPDH2, GNA15, PEBP1, AURKA, DIAPH3, ALG9, FZD7, CS, DERL1, NDUFV3, RBFA, EPS8, MGARP, ADAM9, COPE,
KHNYN, COX4I2, KIF23, DAP3, RPL6, RILPL2, SNCB, TES, ELMO2, IL2RB, RAB8B, THOC3, PROS1, TPI1, ASRGL1, CDCA3, ZNF608, HDLBP, PRDX4, ALDH1L2, IER3, KNL1, LGALS1, PRIM2, PSMB1,
MMP10, TRIM28, ATP9A, CHCHD10, CFAP20, KIF20A, CLCN3, VIM, TIPARP, MALT1, CIP2A, IL12RB1, RNF152, GARS1, GYS1, AURKB, MRPL43, OIT3, JDP2, GATM, MYB, LACTB2, CAPG, HOOK2, FLYWCH1,
TPD52, EIF3D, KIF4A, SLAMF7, CEP170B, IRF4, STAT3, EEA1, BCAT1, RPL22L1, MYCN, DPF1, ADIPOR2, MIF4GD, AMACR, TBC1D2, GASK1A, UNC119B, ZBTB38, RAB11FIP1, ATF3, NIBAN1, SMIM7, COPA, SIL1,
REEP1, RPL36A, ARMCX6, PCYOX1L, RPL37A, RPL39, RPL14, CMTM7, RRAGD, DDX50, SLC2A1, PSMC6, GDI2, GALK1, GLOD4, RPL7, GYG1, SHROOM3, GTF2E2, SDCBP2, TCEAL9, NXN, ERP29, UFC1, FAM162A,
POLDIP3, TOMM70, KIF2C, EGLN3, FDX1, FBXW8, EIF2A, CDIN1, GPX4, PLAC8, CISH, RBM7, GNA13, MAPK12, LDHA, MAP9, S100A6, KIF15, DGLUCY, MIS18BP1, GATAD1, HSPA1A, RAD23B, NHERF2, NCAPD2,
EBI3, PIM3, PEDS1, RPL22, ZNF622, VDAC2, HMGB2, SLC25A19, MYO6, CD82, JAK2, BUB1, COPZ2, PENK, MGAT4B, ID2, CXCR6, SQSTM1, HS3ST6, ABHD4, RPUSD4, KIF11, ESM1, GAS2L3, EVA1B,
TRABD, CREB3L2, WIPI2, FLNB, ADAM15, NTS, GPM6B, MPST, PRNP, VCPKMT, MAP2K1, NADK2, ADK, PARK7, TIAM1, NCAPG, RNF113A, TMED3, BEX3, IL10RA, G2E3, ARMCX4, ITGB3, UQCRH, DDOST,
EPRS1, ATF4, TPX2, LRP12, MTCH1, RPL36, POLR2D, PRDM1, CKAP4, SPECC1, TRPM4, AEBP2, GOT1, ACADS, LZTS1, KBTBD13, GADD45GIP1, SPC24, SRGN, CENPF, CDCA4, GDE1, AZIN2, KRTCAP2, P4HB,
REPIN1, RPL30, POLR1D, MGAT3, CDC14B, POLR2C, GGTA1, CHSY1, SH2D1A, PLOD2, TSPAN3, IL4R, RPL26, RNF128, RABAC1, PLCD1, TG, APLN, CNST, TFRC, BARX2, SPRED1, CASP3, POLR1C, EME1,
CIPC, PPP1R3B, CLDN12, ATP6V0D2, ARL1, STARD4, S100A10, SESN2, SNCG, RLF, STIL, ARHGAP19, NAMPT, ARID3A, DNAJA3, ELP6, EZH2, PHF10, CFAP144, UBALD2, ERO1A, OSGEPL1, GJD3, PPIB, SRPRB,
CDK1, SERPINE1, HMGA1, ADAP1, SRC, OTULIN, IQCB1, PRELID2, SERINC3, SERPINF1, AHCYL2, MATK, PLOD3, DMWD, GEMIN8, TTK, ASNS, FLOT1, IKBIP, ANLN, ABHD18, KRT18, LRP8, PRXL2A, ZNF496,
FGF2, NPR3, ACP1, CUEDC2, CMAS, RPL38, TTC39C, RND3, CEP55, SAP30, OAT, GADD45G, IGBP1, EHD1, ARID5A, KDM3A, P4HA2, SIGIRR, IRAK1BP1, RAP1GDS1, EEF2, BUB1B, BSG, COX6A2, PMM1,
ALDOA, MRPL9, LAMA5, TOR1A, ST6GAL1, SORD, UFSP2, IRF5, ALKBH2, SMOX, NCAPH2, P4HA1, ARMCX3, GBE1, CIBAR1, PGRMC2, TUBB6, NDC80, ZBTB17, TMEM106A, ABCC1, SLC75A1, SCARB1, AHCY, POC1A,
SMPD1, SNX3, INPPL1, ASPH, CST7, HTR1B, INTS12, SUSD3, ARHGAP5, DUSP3, PTPN9, HM13, RAMP3, GGT7, MDFIC, ENPP1, SEPTIN10, SLC37A3, TEX2, CD93, SKA1, ATP5IF1, ATG12, ANGPTL6, HSPA4,
MCF2L, VAMP4, GPRC5A, VAMP3, PTPN2, CENPU, YBX1, NACA, PRDX5, DAP, NSD2, HINT1, RPL24, KSR1, WHAMM, SELENOK, DUSP6, TNFRSF8, CEP170, ERRFI1, CHCHD6, HMOX1, TK1, ITGB1, RPL7A,
MVB12A, RPS4X, RPS6, RANBP2, TUBB, SRA1, ZNF410, VHL, GOLPH3, GJA1, RPS25, UBE2S, WDR54, RTRAF, NTRK3, ALCAM, STARD10, SARS1, XBP1, TUBA1C, ZNF768, YPEL2, PGS1, HMGCR, AFDN,
PAFAH1B3, TJP2, VMP1, SPEF2, ALDOC, SLC2A3, DCTN4, GAPDH, NIBAN2, MAGED2, PGP, RPS19, SLCO4A1, LMAN1, BASP1, NUFIP1, TNFRSF9, CTDSPL2, ASCL2, TENT5A, HROB, ESD, SRPK1, F2R, AIMP1,
HBEGF, RAD18, PBK, TUBA1B, H3C1, AXL, TBC1D9B, SPAG7, RGS1, TUBE1, MIX23, HPSE, COX8A, ARHGAP21, UBL3, SSR3, LTBP3, JAG2, FADS1, ARRB1, KIF22, TOR2A, XPOT, DENND2C, MRPL45,
BIRC5, DENND5A, RPL12, SLC43A3, ELL2, NDUFC2, SUCO, ACO2, LMAN2, H1-4, SPIDR, CIART, PKP2, ITIH5, SERTAD1, AKR1A1, PCK2, NLGN2

Study: GSE101546
Link: https://rummageo.com/term-search?q=GSE101546
